SC5D
Homo sapiens, Harmonizome dataset CM4AI KOLF21J CRISPRi Gene Perturbation Atlas

sterol-C5-desaturase. This gene encodes an enzyme of cholesterol biosynthesis. The encoded protein catalyzes the conversion of lathosterol into 7-dehydrocholesterol. Mutations in this gene have been associated with lathosterolosis. Alternatively spliced transcript variants encoding the same protein have been described. [provided by RefSeq, Jul 2008] (NCBI Entrez Gene Database, 6309)

Set type: gene perturbation
Association: gene-gene perturbation associations by differential expression of gene A following perturbation of gene B
Measurement: gene expression by RNA-seq

Increased expression (296):
INPP4B, YIPF1, ZC3H12A, ARHGAP30, VSTM5, CSAG1, DPPA3, ZNF285, TEX12, SNX31, ACSM1, HMGCS1, APLN, KCNMB1, SLC16A8, NRG4, ELL3, SLC14A1, NFE2, FAM3D, ABCG5, GPRASP3, SOX9, SLC10A4, OVCH2,
TM6SF1, ALK, PITX2, ITGBL1, PKP3, KYNU, SLC25A45, LURAP1L, CFAP74, IZUMO3, HTR6, UNC13C, PCDHB6, CD160, CTHRC1, AKR1C2, SERPINA10, SLC26A7, CHRND, PNMA5, NINJ2, CIART, VCX, CPLX1, TMC8,
MYL5, MYL7, ITIH2, EVPL, SLC22A7, CFAP53, GAD2, SLC2A10, ACAT2, GDE1, TMEM121, LRG1, SNX4, TNIP3, RFPL3, NR4A2, MBTPS1, NLRP10, ZFAT, OR2AJ1, SREBF2, RLN3, ADAT3, OR6J1, SIX3,
CATSPERH, PCDHGA9, CLDN12, RIPK4, TSTD1, PDS5B, RHCG, DUSP8, PDF, CEACAM8, SLC2A5, BATF3, LOC124900192, PAPOLB, ELFN2, PHF24, SQOR, LOC114841035, MAP3K4-AS1, CCR5AS, SPMIP3, NPIPA6, H3-7, CFAP90, MEIOSIN,
TEX46, CCDC198, NIBAN3, ODAD1, NBDY, NHLH1, SPATA22, TLR3, IL6, TMEM233, ACTA1, CLEC3A, EDAR, MAP1LC3C, IFIT2, MTNR1B, KLHL31, NKX3-1, ZNF99, MECP2, UBXN4, BHLHA9, MIP, IMPG1, BHLHE41,
PAF1, BCO2, CD70, DYNLRB2, UBE2QL1, NDP, S100B, SLC12A3, DESI2, APOBEC4, SH3TC2, TPBGL, CNDP1, ZNHIT2, BTNL9, CRYBB2, CXCR2, ANKRD63, CYSLTR1, RNASE11, WFDC8, C11orf16, KCNF1, SLC6A13, ABL2,
ISL2, RSPH10B2, EFCAB3, PMP2, PODXL2, CCDC159, LRRC43, ZNF133, SRRM5, RAD21L1, SLC13A2, DNAH12, HDAC11, CST7, RAD51AP2, ISL1, CYP26B1, UBXN10, NCOA4, PRAC1, GPHA2, MGP, CCNA1, ADAM18, GBX2,
SMPD3, GOLGA8H, CCDC177, CCDC170, GPR62, MAGED4B, P2RX2, PLA1A, KLK14, SFRP5, MDGA1, CALR3, PRR35, ITGA10, CFAP61, ZC3H12D, RRM2, RBM24, TMEM200B, CPZ, SLX1A, OR51I2, CDC14B, ROM1, CREB5,
LPA, NLRP6, ACKR3, IRX1, FGF17, ANKRD7, AMDHD1, HTR4, CLCNKA, ZPLD1, IFITM10, KCNH3, SAP25, FRMPD2, TBC1D28, CD22, PRSS54, CSTB, BTBD17, GHRH, DCST1, TPH2, SNAI3, LTBR, PRKG1,
SMCO2, PLA2G4B, DNAJC28, SHOX, CARD6, S100A10, TRIM17, MXRA5, TFCP2L1, ARFIP2, SGTB, CDC42BPA, DAGLB, NMI, DCLK2, ST8SIA3, MASP1, NEURL2, HSP90B1, BLTP3B, MRPS18A, PXK, UTP3, POLM, ZNF283,
LSS, RBSN, FDFT1, HDDC3, SEC23IP, SGSM2, RGS22, CPLANE1, TRIM61, MECOM, IQGAP3, APOOL, NHERF2, HOOK2, MTARC1, EPM2A, DCLK1, RPS29, FGD5, OST4, CYB561D1, MSMO1, ANKS6, ARFGEF1, MACF1,
MRE11, MKNK1, KIF3A, EXOSC2, GABRA5, ST3GAL5, POLQ, LRAT, INSIG1, AARSD1, AP5B1, FBXL2, FANCD2OS, SH3BP2, STMN2, SP2, MPZL3, ARL15, LDLR, PTGR1, NEFL

Decreased expression (138):
CNTNAP1 UBXN6 TBX19 RDH12 MPZ GPX7 CLCN2 TXK SELENBP1 ACAP3 PDLIM3 ASTE1 DGKB SHD MPPED1 COPZ1 LGR6 C1QL1 NLK CCDC126 GJD3 TTC6 DENND6B ETV2 STK31
RTN4IP1 CIMAP3 RGPD8 SPOCK2 USP21 ECT2L ADAM32 HYAL1 RIMBP2 HRH4 CRLF2 DUSP10 EHHADH TMEM191C PCDHGA10 ZNF711 PTPRN HAUS4 BAAT CYLD MALL CRACDL MAPK15 NAP1L2 BTG2
CDON SLC2A4 ALDH1L1 B3GALT2 BMX TMEM74B NHLH2 LYG1 STAT5B KY CHRNA9 FAHD2A MAPT MRTFA PSORS1C1 RHCE HSPA12B CDKL4 PPP1R36 HAL PSTPIP1 CD38 DIDO1 ARMC12 WAS
KAT6A SGCZ ABCD4 COL12A1 AKAP7 PDGFRB CANX EIF3H ZNF253 SENP6 GRSF1 CSTPP1 SULF1 ACYP2 STK17B CHD8 KHDRBS2 THBS4 INPP5F CHMP4C BST1 MMP24OS TIA1 ZNHIT6 SKIC2
COL23A1 PLA2G7 CS LARP1 TAFAZZIN FAM151B KCNE5 HLA-DMA WDR86 CMC1 TSPO PAICS STK38 COA1 ACD DNER HNRNPA1L2 STAB2 ADRA2C ZBBX STAC2 RPH3A BAK1 MAP3K9 SLC3A1
CPNE9 ONECUT2 DGKG SULT1C2 ERI1 STON1 ZSWIM4 USPL1 NUP153 PHF13 MLF1 RNASEH1 CNEP1R1
